Set: DACH1
Organism: Homo sapiens
Source: Harmonizome dataset LINCS L1000 CMAP CRISPR Knockout Consensus Signatures
Set type: gene perturbation
Association: gene-gene associations by differential expression of gene A following perturbation of gene B
Measurement: gene expression by L1000 assay
dachshund family transcription factor 1. This gene encodes a chromatin-associated protein that associates with other DNA-binding transcription factors to regulate gene expression and cell fate determination during development. The protein contains a Ski domain that is highly conserved from Drosophila to human. Expression of this gene is lost in some forms of metastatic cancer, and is correlated with poor prognosis. Multiple transcript variants encoding different isoforms have been found for this gene. [provided by RefSeq, Sep 2009] (NCBI Entrez Gene Database, 1602)
Link: https://ncbi.nlm.nih.gov/gene/1602

Increased expression (249):
S100P, RPS4Y1, HBD, LTF, ID1, EIF1AY, SELENOP, CDC20, KRT19, FGFR3, PEG3, CLC, HERPUD1, KDM5D, RGS1, ITGAE, CEACAM6, SAMSN1, XYLT1, CXCL12, DEFA4, CA2, NPTX2, S100A9, IGFBP5,
PCNA, SKAP2, PID1, FRZB, TSPAN7, HSD17B2, SSBP2, CHAC1, FCGBP, TSPAN13, ADAMDEC1, CHGB, LYZ, MAP7, MARCKSL1, PRKAR2B, LTBP1, AGR2, AHSP, HBB, LXN, BEX1, MMP9, CPA3, POU2AF1,
A2M, PLK1, NTS, COL6A3, SLC39A8, OLFM1, BRCA1, TOB1, ALOX5, WTAP, CAMP, OLFM4, HOPX, TFRC, PBX1, DLK1, C1QB, ID2, CDH11, ID3, CSTA, HEPH, CEACAM8, ZFP36L1, TSPAN12,
KLF5, COX7B, COL1A2, MAD2L1, CYP1B1, PDGFC, NEK2, CLEC2B, BLNK, MS4A3, PTPRN2, ISYNA1, DDX3Y, CXCL9, VAMP1, QPCT, ABHD3, C7, DCK, SUB1, PRKD3, HOXC6, NFATC3, SKP2, ADAM28,
ANGPT1, HAUS3, MAGED1, MAF, PIP5K1B, COL6A2, THAP9-AS1, CP, CCL19, TNS3, S100A12, SRPX, PDGFRA, SATB2, SLC24A3, WT1, RAB9A, FTH1, SRGN, GNG11, TFPI, CYTIP, RNASE6, INAVA, OIP5,
HCRT, XK, ACTA2, TRAPPC4, LY75, AKAP7, PPA2, HS2ST1, SLC37A4, DLD, VCAM1, CDKN3, CD52, H1-2, BPI, OLFML3, ANPEP, SPARCL1, GALNT3, ITM2A, ITGB3BP, TPSAB1, MPO, CKS1B, JAG1,
CLDN10, TCEAL9, MED28, HHEX, COMMD8, CHN1, TPD52L1, PDGFD, RNASE1, RPA3, CLCA4, FKBP1B, IGFBP4, SLC26A2, ZNF331, ATF1, FERMT1, GALC, TMEM50B, CTBP1, PCDH9, DHCR7, C1QA, ADORA3, SLBP,
CYBRD1, NDUFA6, S100A4, CXCL3, KLRB1, COL4A3, BTK, PARM1, HLTF, NPY1R, PDZD8, AKR1C3, COXFA4, FADS1, PSCA, TAX1BP3, CAPZA2, CDK1, UAP1, MXRA5, RAPSN, SNCA, CADPS2, KIF18B, CLIC5,
SPRY1, ZSCAN18, GMFG, SUMO3, MMP8, CTSG, CCNF, VPS28, SDHD, SLCO2B1, POLR2G, ALAS2, CLEC7A, LSM6, MYH11, LBR, SPINK2, CCL21, SPINT2, CLEC11A, SRC, SERPINF1, SSX2IP, HMGB2, RBM47,
HLA-DMB, PRIM1, MT1M, ADCY2, PRKCB, DEPTOR, SCNN1A, ACAT2, EAF2, EHF, NME4, CCNB1, TMEM106B, NID2, CCND2, GPM6B, LPAR1, ATP5ME, PAQR3, C1D, CD69, CPT1A, CTSD, CDH17

Decreased expression (250):
XIC, RRS1, IFI27, BMP4, IFI6, ALDH7A1, ATP6V1D, AKAP12, DPP4, ISG15, S100A10, ENO2, TNFSF10, ALDH1A3, PFKP, ERAP2, TNFRSF12A, EIF2S3, IFITM3, SPOCK1, AZGP1, FRY, BPHL, IFITM1, IFIT3,
IFITM2, NKX2-1, MYOF, IFIT1, MAOB, ADM, DSP, PDZK1IP1, KRT14, COL9A3, FBP1, RIGI, ISG20, NVL, SP110, SFTPB, MYO6, SERPINA3, SHTN1, SMC1A, GPR88, CAPN2, PIEZO2, EIF5A, MYO1B,
HPD, TPM2, DDR2, DEPP1, TJP2, PMM2, RBM34, ADGRE1, USP18, IGF2BP3, LSM5, ACKR3, NIBAN1, JPT2, IL32, ALOX15B, PLOD2, BST2, RRAS2, SMAD3, INPP4B, RSL1D1, AMACR, GAB2, SULT1C2,
CAVIN3, IGFBP2, NOD2, WARS1, TUBB2A, MXI1, TPD52, IPO7, RCAN1, ABLIM1, SDCBP, PALMD, KLF6, MVP, PNMA2, SERPINB6, LOXL2, SLC2A6, DIO1, PLAAT3, IFIH1, PHLDA2, MPHOSPH8, KLK10, MSRB1,
TKTL1, FSD1, PGGHG, CSRP2, OASL, HILPDA, NAV2, MPDZ, CRYAB, CES1, PUM3, SLC22A1, ADO, FBN2, BCAT1, HOMER3, CASP2, BAG3, DEFB4A, PTGIS, PPP1R15A, DRAM1, DNAJC7, NOX4, CRYBG1,
DENND5A, WIF1, BHMT2, KRT23, SERPINB8, ABCC1, EPPK1, PSAP, MACF1, BHMT, SPRR3, HERC6, TMPRSS11E, RRAD, ANO1, HAGH, STK10, HSPB8, ATP6V0E2, VDAC1, TACSTD2, HSD11B1, NPIPB3, ODAM, CARD10,
ATP2B4, DPYS, CD55, ETNPPL, TAGLN2, EFNA1, IRF7, OAS3, AMOTL2, F12, KLK3, FAIM, DNAJA3, CYP7A1, E2F2, ATP6V1E1, WNK1, IL1RN, GSTT1, PUF60, RFNG, SERPINB1, ZNF395, LIF, SLC16A1,
MYBPC1, MCAM, APOBEC3A, COPA, ERBB4, CREB5, PLEKHA1, SVIL, ECHDC3, DHRS2, CX3CL1, AQP9, TPP1, NFE2L3, GOLGB1, MX1, CIAO3, GATA6, PARP12, FNBP1L, OXA1L, EFEMP1, KDM5A, UGT2B4, CFB,
KCNJ15, EGR1, MCM2, ABCA6, LGR5, CRYBG3, PLS3, GTF2H2B, CLNS1A, GLYAT, KLF9, PRSS21, CSRP1, MT2A, PCBD1, DNMBP, SORBS1, DDX17, PODXL, MKRN1, HNRNPL, C1QTNF3, SFN, CYP2C8, RTN2,
CNPY3, IL17B, R3HDM4, SARS1, ELOVL5, FNDC3B, RAB29, SAMHD1, CDK18, LOX, EEF2, DACH1, CFI, ZRSR2, C9, NEDD9, GSPT1, CEBPD, KLK13, F2RL1, SP140L, SACS, PHF11, SERPINA1, SCGB1A1
